Organism: Homo sapiens
Source: Enrichr library Microbe Perturbations from GEO
Set type: genes differentially expressed after infection
Resource: http://www.ncbi.nlm.nih.gov/geo/

Up-regulated or higher (345):
PSMA1, H2BC12, NME7, PSME2, CHST7, PTGER4, GRAMD1A, JPT1, UBC, SH3KBP1, SERPINB1, RAMP1, OPTN, IL10RA, TALDO1, GPR157, ALOX15B, ISCU, PTGES, H2AZ1, ZNFX1, PPA1, PEA15, TRABD2A, CCL19,
TREM1, DBI, CFLAR, DENND5A, MMP9, PPP1R18, LYZ, CUL1, H2BC5, SPCS1, PARP9, CYP27B1, PFN1, IFI27, BIRC2, RAB8A, ARL6IP5, TRIP10, APOO, RHOA, DIPK1A, GABARAPL2, NCOA4, BZW1, IFI35,
FTH1P5, NR4A3, ZNF706, AQP9, FAM220A, RPL36AL, NFKBIA, TAPBP, WARS1, YWHAQ, TXNRD1, CMTM6, IFIT1, GPX4, TOMM34, RAP1B, TMSB4X, HLA-G, IL6, RGS2, GNG5, ATP6V1E1, RFTN1, SYNGR2, CHST2,
GDI2, PSMA4, IRF7, SLC7A11, EOLA2, EIF1, CTSL, YWHAZ, NDUFV2, KARS1, LCP1, LAMP3, BIRC3, SDS, PLA2G7, WHAMM, RAB13, S100A10, CMPK2, CYP27A1, IFITM3, CD55, SOCS2, C14orf119, B2M,
MYL12B, RAB8B, CST7, SAT1, BTG1, FTH1, TUBA1C, JAK1, GYPC, CXCR4, PMAIP1, PSMB10, GBP1, STAT1, HCK, TNFSF13B, ANXA6, IFITM2, PTP4A2, TFRC, CYB561A3, IL7R, KCNE5, KYNU, CFB,
ADAR, LY6E, TAP1, TENT4A, CFL1, YPEL5, SINHCAF, AKR1B1, NFIL3, SAMD9L, IL2RA, ACTB, TNIP1, RRAGC, SNX10, RAB9A, MSC, RNF114, BID, NIBAN1, TNFAIP3, LSP1, DYNLT1, ARL8B, AK8,
CCL5, GCH1, ATP1B1, NMI, GADD45A, IFIT3, IL4I1, IL1B, MT1H, ISG15, SPPL2A, MCOLN2, GRSF1, H2AC19, HLA-B, CD80, PSMB9, ZNG1A, IRF1, BST2, BCL2A1, PSME1, PSMC1, LDHA, SRP14,
HSPA1A, SLC25A28, RAB10, NT5C3A, CKB, RPL28, DNAJA1, CD38, ISG20, ATF4, EIF5, NIM1K, TRAF1, ITM2B, PPIF, VOPP1, RSAD2, RILPL2, THBS1, FCER1G, SDCBP, TBC1D13, POGLUT1, RHOF, AVPI1,
BASP1, UBE2L6, ACOT9, DDB2, CD86, TM2D2, IFI6, MT1G, GBP5, SQOR, ARPC2, CSF2RA, TNFAIP6, TMEM176A, CD274, CCR7, IER3, MYL6, MYO1G, WFDC21P, MVP, PDE4B, CEBPB, BTN3A2, STAT4,
RIPK2, MX1, HLA-F, ENO1, RPS27L, LAP3, HSP90AA1, UBB, MFSD12, WASHC2C, SERPING1, ACTG1, STARD7, CREG1, SAMSN1, CYRIA, INHBA, CD300LF, GLS, NINJ1, CXCL8, CCL4, OAS1, ARL6IP1, LY75,
H2BC12L, SOD2, EEF1A1P9, CCL17, H3-3B, LGALS1, SH3GLB1, MT2A, ICAM1, MARCKSL1, DUSP5, SLC2A6, SNHG15, IL13RA1, HLA-J, SLAMF7, PSMA6, NEURL3, LITAF, MTPN, FSCN1, MGLL, NUB1, CYTIP, ATP6V1G1,
MSANTD3, TDP2, TMSB10, IFI30, ALAS1, HIF1A, TANK, PLEK, GNA13, HLA-E, CCL22, IFITM1, ATF3, TAGLN2, CHMP4B, MT1X, ALDH2, F11R, FBXO7, IDO1, ANKRD13A, LYSMD2, G0S2, HMGN3, ID2,
CRIP1, LGALS3BP, MS4A7, SEC61B, CCL8, NQO2, UBD, IER5, PILRA, MT1HL1, CHI3L1, SMIM3, ATP1B3, HLA-A, CD40, COX7A2, SUMO2, NFKB1, IL15RA, CXCL9, NAPSB, CD58, BACC1, EBI3, ATP6V0E1,
TNFAIP2, TOR1B, OAZ1, PCBP1, RAC1, CDKN1A, PLAUR, MGST1, SRGN, PRR13, TUBA1A, RUNX3, CSTA, CXCL16, MT1E, TSPAN33, TXN, COXFA4L3, CD83, HLA-C

Down-regulated or lower (255):
ACP5, ADA2, ADK, AHCY, AIF1, ALDOA, AP2M1, AP2S1, APEX1, ARHGDIB, ARPC1B, ARPC3, ATP5F1B, ATP5F1C, ATP5MC3, ATP5MK, ATP5PB, ATP6AP1, ATP6AP2, ATP6V0D1, ATP6V1B2, BCAP31, C1orf162, C1orf54, CALM2,
CAT, CCR1, CD1B, CD1C, CD52, CD53, CD74, CD81, CD84, CD99, CDA, CDK5, CEBPA, CHCHD10, CHCHD2, CORO1A, COTL1, COX5B, COX7C, COXFA4, CPVL, CS, CSF1R, CST3, CSTB,
CTSA, CTSC, CTSH, CYFIP1, DAD1, DCAF6, ECHS1, EEF1B2, EEF1G, EEF2, EGR1, EIF3CL, EIF3K, EIF3L, EIF4A1, ERP29, ETHE1, EVL, F13A1, FABP4, FBP1, FGL2, FGR, FIG4, FIS1,
FN1, FOS, FTL, FXYD5, GABARAP, GALM, GAPDH, GGTA1P, GLIPR1, GLRX5, GMFG, GNAS, GPI, GPNMB, GPX1, GPX3, GSTO1, GUSB, H3P6, HADHB, HCLS1, HCST, HEXB, HLA-DMA, HLA-DMB,
HLA-DPA1, HLA-DRA, HLA-DRB1, HLA-DRB5, HMGN2, HMOX1, HNRNPA3, HSPB1, ITGB2, JAML, KCTD12, KIAA0930, LAPTM5, LDHB, LIPA, LMO2, LOC158960, LPL, LST1, LTA4H, LY86, MAFB, MAN2B1, MDH1, MFSD1,
MNDA, MRC1, MS4A6A, MT-ATP6, MT-CO1, MT-CO2, MT-CO3, MT-ND2, MT-ND3, MT-ND4, MYO1F, NACA, NAGPA, NCF2, NDUFA3, NDUFB11, NDUFB5, NDUFB9, NME1-NME2, NPC2, NSA2, PHB2, PKM, PLBD1, POLR2J,
PPT1, PTGS1, PTMA, PTPN6, PTPRO, PYCARD, QARS, RAB31, RAB5IF, RAC2, RACK1, RAN, RNASE6, RNASET2, RNF13, RPL10A, RPL11, RPL12, RPL13, RPL13A, RPL13AP6, RPL15, RPL17, RPL18AP3, RPL19,
RPL22, RPL23A, RPL27, RPL27A, RPL29, RPL3, RPL30, RPL31, RPL32, RPL36A, RPL37A, RPL39, RPL4, RPL41, RPL5, RPL6, RPL7, RPL7A, RPL8, RPL9, RPLP0, RPLP0P6, RPLP1, RPLP2, RPN2,
RPS11, RPS12, RPS13, RPS16, RPS17, RPS18, RPS2, RPS20, RPS21, RPS23, RPS24, RPS29, RPS3, RPS3A, RPS4X, RPS5, RPS6, RPS7, RPS8, RPSA, S100A4, S100A6, SASH3, SCNM1, SEC31B,
SGK1, SH3BGRL, SH3BGRL3, SLAMF8, SLC25A3, SLC25A5, SLC25A6, SLC26A11, SNRNP25, SPP1, TBXAS1, TGFBI, TGFBR2, TIMP2, TMA7, TOMM7, TPT1, TREM2, TSPO, TXNIP, UBA52, UQCRC1, UQCRFS1, UQCRH, UQCRQ,
VAMP8, VAT1, VIM, YBX1, ZYX

Set: Chlamydia pneumoniae_human_monocyte-derived dendritic cells_GDS3573_microbe:165
Study: GDS3573
